# Rutin (trihydrate)_NCI-H460

Organism: Homo sapiens
Source: Harmonizome dataset Tahoe Therapeutics Tahoe 100M Perturbation Atlas
Set type: drug perturbation
Association: gene-drug perturbation associations by differential expression of gene following drug perturbation
Measurement: gene expression by RNA-seq

Rutin (trihydrate) perturbation in NCI-H460 cell line (Tahoe Therapeutics)

Increased expression (100):
- EFNA5 (ephrin A5)
- CDH11 (cadherin 11)
- MCL1 (MCL1 apoptosis regulator, BCL2 family member)
- ASPH (aspartate beta-hydroxylase)
- FNDC3B (fibronectin type III domain containing 3B)
- TRIO (trio Rho guanine nucleotide exchange factor)
- GBE1 (1,4-alpha-glucan branching enzyme 1)
- PSD3 (pleckstrin and Sec7 domain containing 3)
- EPB41L3 (erythrocyte membrane protein band 4.1 like 3)
- NRCAM (neuronal cell adhesion molecule)
- SPTBN1 (spectrin beta, non-erythrocytic 1)
- LIMCH1 (LIM and calponin homology domains 1)
- NEK7 (NIMA related kinase 7)
- DOCK4 (dedicator of cytokinesis 4)
- ESYT2 (extended synaptotagmin 2)
- MYOF (myoferlin)
- DST (dystonin)
- FLNB (filamin B)
- DYNC1H1 (dynein cytoplasmic 1 heavy chain 1)
- HSP90AB1 (heat shock protein 90 alpha family class B member 1)
- MGAT5 (alpha-1,6-mannosylglycoprotein 6-beta-N-acetylglucosaminyltransferase)
- GRAMD1B (GRAM domain containing 1B)
- CRIM1 (cysteine rich transmembrane BMP regulator 1)
- MSN (moesin)
- ERRFI1 (ERBB receptor feedback inhibitor 1)
- HNRNPA2B1 (heterogeneous nuclear ribonucleoprotein A2/B1)
- CXCL8 (C-X-C motif chemokine ligand 8)
- DCBLD2 (discoidin, CUB and LCCL domain containing 2)
- COL8A1 (collagen type VIII alpha 1 chain)
- GPRC5A (G protein-coupled receptor class C group 5 member A)
- SOD2 (superoxide dismutase 2)
- PCBP2 (poly(rC) binding protein 2)
- TGFBR1 (transforming growth factor beta receptor 1)
- FLNA (filamin A)
- KDM6A (lysine demethylase 6A)
- TNIP1 (TNFAIP3 interacting protein 1)
- SMOC1 (SPARC related modular calcium binding 1)
- CTIF (cap binding complex dependent translation initiation factor)
- OGA (O-GlcNAcase)
- NBAS (NBAS subunit of NRZ tethering complex)
- HNRNPA1 (heterogeneous nuclear ribonucleoprotein A1)
- SLC2A3 (solute carrier family 2 member 3)
- SLC2A13 (solute carrier family 2 member 13)
- KMT2C (lysine methyltransferase 2C)
- COL4A6 (collagen type IV alpha 6 chain)
- FAM13A (family with sequence similarity 13 member A)
- USP9X (ubiquitin specific peptidase 9 X-linked)
- HELZ (helicase with zinc finger)
- PTEN (phosphatase and tensin homolog)
- TBC1D8 (TBC1 domain family member 8)
- TPM3 (tropomyosin 3)
- BIRC6 (baculoviral IAP repeat containing 6)
- ITPRID2 (ITPR interacting domain containing 2)
- PPFIBP1 (PPFIB scaffold protein 1)
- COL5A2 (collagen type V alpha 2 chain)
- SFPQ (splicing factor proline and glutamine rich)
- DNER (delta/notch like EGF repeat containing)
- KYNU (kynureninase)
- ZNF292 (zinc finger protein 292)
- SAMD4A (sterile alpha motif domain containing 4A)
- MYH9 (myosin heavy chain 9)
- PABPC1 (poly(A) binding protein cytoplasmic 1)
- LAMC1 (laminin subunit gamma 1)
- PDE4D (phosphodiesterase 4D)
- PDE10A (phosphodiesterase 10A)
- GPC6 (glypican 6)
- SPAG9 (sperm associated antigen 9)
- RPL3 (ribosomal protein L3)
- CD109 (CD109 molecule)
- HIVEP2 (HIVEP zinc finger 2)
- MAP4K4 (mitogen-activated protein kinase kinase kinase kinase 4)
- CENPF (centromere protein F)
- SRGAP1 (SLIT-ROBO Rho GTPase activating protein 1)
- SERPINB2 (serpin family B member 2)
- MTR (5-methyltetrahydrofolate-homocysteine methyltransferase)
- NCOR2 (nuclear receptor corepressor 2)
- CSNK1A1 (casein kinase 1 alpha 1)
- RTN4 (reticulon 4)
- IGFBP3 (insulin like growth factor binding protein 3)
- ZEB2 (zinc finger E-box binding homeobox 2)
- APLP2 (amyloid beta precursor like protein 2)
- HSPA8 (heat shock protein family A (Hsp70) member 8)
- AGFG1 (ArfGAP with FG repeats 1)
- USP34 (ubiquitin specific peptidase 34)
- UBA6 (ubiquitin like modifier activating enzyme 6)
- BCAR3 (BCAR3 adaptor protein, NSP family member)
- ADAM9 (ADAM metallopeptidase domain 9)
- AVL9 (AVL9 cell migration associated)
- PHLDA1 (pleckstrin homology like domain family A member 1)
- ZFC3H1 (zinc finger C3H1-type containing)
- DPY19L1 (dpy-19 like C-mannosyltransferase 1)
- ELL2 (elongation factor for RNA polymerase II 2)
- HNRNPU (heterogeneous nuclear ribonucleoprotein U)
- CTSC (cathepsin C)
- CDC73 (cell division cycle 73)
- NUP58 (nucleoporin 58)
- EGLN1 (egl-9 family hypoxia inducible factor 1)
- CSRP1 (cysteine and glycine rich protein 1)
- MYO10 (myosin X)
- AKT3 (AKT serine/threonine kinase 3)

Decreased expression (100):
- CD55 (CD55 molecule (Cromer blood group))
- GAPDH (glyceraldehyde-3-phosphate dehydrogenase)
- TPT1 (tumor protein, translationally-controlled 1)
- CYP1B1 (cytochrome P450 family 1 subfamily B member 1)
- TMSB10 (thymosin beta 10)
- PTMA (prothymosin alpha)
- RPLP1 (ribosomal protein lateral stalk subunit P1)
- VIM (vimentin)
- HSP90B1 (heat shock protein 90 beta family member 1)
- FTL (ferritin light chain)
- RPS6 (ribosomal protein S6)
- HSPA5 (heat shock protein family A (Hsp70) member 5)
- RPL35A (ribosomal protein L35a)
- RPS24 (ribosomal protein S24)
- RPS8 (ribosomal protein S8)
- RPL31 (ribosomal protein L31)
- RPL12 (ribosomal protein L12)
- RPS19 (ribosomal protein S19)
- RPL26 (ribosomal protein L26)
- RPL37A (ribosomal protein L37a)
- HLA-B (major histocompatibility complex, class I, B)
- RPLP0 (ribosomal protein lateral stalk subunit P0)
- DPP10 (dipeptidyl peptidase like 10)
- SOX4 (SRY-box transcription factor 4)
- RPL34 (ribosomal protein L34)
- RPS27A (ribosomal protein S27a)
- TM4SF1 (transmembrane 4 L six family member 1)
- RPS3 (ribosomal protein S3)
- WSB1 (WD repeat and SOCS box containing 1)
- S100A6 (S100 calcium binding protein A6)
- ACTG1 (actin gamma 1)
- PLCB1 (phospholipase C beta 1)
- RPL38 (ribosomal protein L38)
- RPL7A (ribosomal protein L7a)
- RPLP2 (ribosomal protein lateral stalk subunit P2)
- RPS21 (ribosomal protein S21)
- PITPNC1 (phosphatidylinositol transfer protein cytoplasmic 1)
- RPL36A (ribosomal protein L36a)
- NAP1L1 (nucleosome assembly protein 1 like 1)
- RPS12 (ribosomal protein S12)
- MT2A (metallothionein 2A)
- GNAS (GNAS complex locus)
- RPS29 (ribosomal protein S29)
- RPS16 (ribosomal protein S16)
- B2M (beta-2-microglobulin)
- RPL9 (ribosomal protein L9)
- S100A10 (S100 calcium binding protein A10)
- TFPI2 (tissue factor pathway inhibitor 2)
- RACK1 (receptor for activated C kinase 1)
- RPL37 (ribosomal protein L37)
- RPL23 (ribosomal protein L23)
- EIF1 (eukaryotic translation initiation factor 1)
- RPS14 (ribosomal protein S14)
- PDE3A (phosphodiesterase 3A)
- RPS23 (ribosomal protein S23)
- RPL11 (ribosomal protein L11)
- RPS13 (ribosomal protein S13)
- RPL36 (ribosomal protein L36)
- SMYD3 (SET and MYND domain containing 3)
- IER3 (immediate early response 3)
- RPL32 (ribosomal protein L32)
- ASTN2 (astrotactin 2)
- RPL8 (ribosomal protein L8)
- ADAMTS6 (ADAM metallopeptidase with thrombospondin type 1 motif 6)
- RPS27 (ribosomal protein S27)
- HLA-A (major histocompatibility complex, class I, A)
- RPL13A (ribosomal protein L13a)
- HERC4 (HECT and RLD domain containing E3 ubiquitin protein ligase 4)
- VDAC1 (voltage dependent anion channel 1)
- RPS28 (ribosomal protein S28)
- RPL28 (ribosomal protein L28)
- RPS25 (ribosomal protein S25)
- RPL35 (ribosomal protein L35)
- DHRSX (dehydrogenase/reductase X-linked)
- SRGN (serglycin)
- INHBA (inhibin subunit beta A)
- NUCKS1 (nuclear casein kinase and cyclin dependent kinase substrate 1)
- PNRC1 (proline rich nuclear receptor coactivator 1)
- FNDC3A (fibronectin type III domain containing 3A)
- SQSTM1 (sequestosome 1)
- RPL39 (ribosomal protein L39)
- RPL19 (ribosomal protein L19)
- FOXC1 (forkhead box C1)
- RPL27 (ribosomal protein L27)
- NTN4 (netrin 4)
- NCOA7 (nuclear receptor coactivator 7)
- TBCA (tubulin folding cofactor A)
- RPL27A (ribosomal protein L27a)
- RPS5 (ribosomal protein S5)
- RPS15 (ribosomal protein S15)
- SMAD2 (SMAD family member 2)
- MAP7 (microtubule associated protein 7)
- RPL30 (ribosomal protein L30)
- BTG1 (BTG anti-proliferation factor 1)
- ESM1 (endothelial cell specific molecule 1)
- ERC2 (ELKS/RAB6-interacting/CAST family member 2)
- KPNB1 (karyopherin subunit beta 1)
- RPL5 (ribosomal protein L5)
- LOC102724023 (glutamine amidotransferase class 1 domain containing 3B)
- RPL18 (ribosomal protein L18)
